Gene list: CLPP_KO_GDS4791_543_mouse_brain
Species: Mus musculus (genes given as human orthologs)
Database: Harmonizome dataset GEO Signatures of Differentially Expressed Genes for Gene Perturbations
Study: GDS4791
Link: http://www.ncbi.nlm.nih.gov/geo/query/acc.cgi?acc=GDS4791
Set type: gene perturbation
Association: gene-gene associations by differential expression of gene A following perturbation of gene B
Measurement: gene expression by microarray

Increased expression (244):
CADM2, NPTX2, KCTD4, NDUFS2, RHOH, VSTM2A, RRP36, RNF8, FXYD7, TINF2, GABRG1, NFKBIE, PPID, UNCX, CAMK1, SLC51B, DERL1, MYO3B, TMEM44, EPHA7, HNRNPH2, LYPLA1, MCM2, TRIP4, KIF21B,
DCTN4, SLC22A14, FOXI1, GRM8, GAL3ST1, ZCCHC9, CTU1, UBXN2B, TADA2A, DBT, FRA10AC1, B3GNT9, MAD1L1, HEY2, TRIM37, KRIT1, SUZ12, GLDC, GANC, CCK, HOXB6, MYT1, TEK, TLE2, PRL,
PLP2, ATP9B, NMU, CRACDL, GAL, GABRA5, GPR22, TSHZ3, NLRP4, ZNRD2, SNX8, RPA1, SOWAHA, PANK3, SOX2, CDH1, GABRA4, VAMP3, TNR, ABCC6, LRRTM2, UGT8, MUL1, RAI1, TRHDE,
KIAA0408, JPT2, RASL10B, CFAP263, EIPR1, KCNC2, PPY, HCRTR2, DECR2, MCF2L, COL4A2, HOXD4, TMEM150C, EVC2, CAMKV, INSYN2B, RANBP10, JPH3, RIMS4, CCNH, SFR1, ITIH2, IL1R2, GNB2, HOXA5,
CD2BP2, GRIK5, MTMR3, PCIF1, PHTF1, DHFR, ZFP42, LY6D, CALHM6, POP7, SNAP47, OTX2, GOLGA1, P3H3, VAT1, TXK, SSTR1, ELOC, MEAK7, GAREM2, SALL2, MDFI, RNF32, TUBA8, NINJ2,
CCDC106, DYNC2I2, DYNC1LI1, HOXB3, LRRC42, ZNF48, NPPC, PCSK1, ZNF7, MYF6, HACE1, PHOX2B, ZNF43, ALAS1, CEP70, NBR1, SYT5, UBE2N, SMUG1, SLC29A3, GPRC5C, PRDM15, IL12A, ZNF420, INAFM1,
CRH, PLPPR4, SLC17A1, SLC2A13, SLX9, CACNA1G, WSCD2, NEK8, PPP3CB, CASP8AP2, ART4, ACSBG2, RAD1, ADGRL3, LRATD1, SCARA3, ST3GAL2, OLFM3, ZDHHC20, PCDHB14, PRSS35, SRPK3, GPCPD1, ZNF566, HOXB2,
HLA-DOB, SPAG7, HOXC4, EVPL, TMUB1, HUWE1, PCDHB16, GPC5, DNASE2, ZNF518B, HSBP1, MIB1, RPRD2, TMEM69, NEUROG1, MAL2, SV2A, NDUFA10, LGALS2, ZBTB40, SPOCK3, MTHFSD, NEO1, OLFML2B, DKK3,
RBP4, ZNF354B, PKD2, NFATC2, ARHGEF2, OGN, ATP5F1D, LYSMD2, NKAIN2, FECH, LMAN2L, CHCHD3, RADIL, TAC3, SLC13A2, CLPP, SHMT1, TMEM100, MFGE8, CNPY1, ZNF622, RFC5, SLC47A1, ASAP1, PDHB,
FOS, UBE3D, ZNF251, VPS33B, POPDC1, SESN1, NUCKS1, HOXB5, TMEM74, LRRC3, AGAP1, FUBP3, SIPA1L3, CLPB, MTMR12, PLS3, SERPIND1, STC1, CHURC1

Decreased expression (232):
CDC42BPG, CCL2, SLC4A5, RNF213, PBX3, DLX4, ERCC3, SCAPER, CCDC191, HGFAC, GNA14, SLC6A3, PIP4P2, KAT2B, OLFML1, GBP6, R3HDM2, STEAP1, TH, BCAN, POLE2, MMS22L, ZC3H12C, CAMSAP3, PLEKHD1,
AP5B1, FAM47E, NANS, PSMA6, PFKFB2, PRR14, NAA25, PCGF2, DPF3, CYGB, ARHGAP1, ANKH, IFIT1B, INSYN2A, NME7, HEYL, DTX3L, TNFSF14, MYLIP, KCNJ1, STAT1, STAG3, IRX2, SLFN13, VAMP1,
FEZ2, ADIPOR2, PSMA1, KIF21A, VPS11, SEMA3B, TPCN1, DRC8, PRDX2, PLEKHA7, TRIM65, LYL1, TPH2, RCOR2, HMGA1, PIPOX, FBXW4, NMI, ZPR1, KIF16B, GJC2, MICALL2, CLEC18B, LY6E, GBP2,
LGALS9B, NDRG4, ZBTB24, TTBK1, UNK, COL15A1, LRRK1, SAV1, TMTC4, ABCA12, PPP6R1, VSTM2L, RPL28, EML2, C2, OAS1, LGALS3BP, RASA3, RAB10, SERTM1, SLC6A2, TM7SF2, SH3GLB1, IRF9, KCNA2,
RSAD2, SAMD9L, WT1, APRT, PARP14, TRIM25, RTN4R, RGS13, NDUFB3, IRF7, CTSS, TMEM119, GNB5, CDC14B, FRMD5, ELK4, SLC6A4, GPX3, SEBOX, EOMES, GBP4, LSP1, IRGM, KCNMB1, LRFN4,
TMEM212, EFS, IFIT3, PARP6, SSH3, LSR, SLC30A4, FXR2, SELPLG, CLEC7A, PIK3R3, TIGD5, TMEM138, SLBP, IFIT2, PARP12, ZNF24, TMA7, TMEM147, PCNA, PLTP, FGD2, DCUN1D4, GBP7, NOSIP,
HEXB, GIMAP8, PLD4, TPI1, CELF3, LY86, KIF11, IFI44, CYP26B1, PSMB8, QTRT1, SLC7A5, XAF1, IFITM3, MPEG1, TEX10, CSPG5, H2AJ, OAS2, CDC50B, SH2D5, PSMB9, AFMID, FBXL8, PARP9,
CUL9, C1QC, SPG7, YPEL3, RINL, TLE5, SSMEM1, GTPBP8, TLCD2, CEP350, HSPB8, IFI35, GZMH, SERPINB9, OPN3, TYROBP, PRKRA, PDCL2, AP4B1, TMEM217, LGALS3, PNOC, PI4K2B, PHB1, SLC6A17,
BRI3BP, FCGR2B, RPS17, SLC45A1, USP18, HS3ST2, ENTPD2, CADM3, IL20RB, RTP4, ATL1, AGPAT1, CENPH, RRP1B, WWOX, LALBA, SLC28A2, EPB41L5, TRIP11, CROT, C1QA, HLA-E, C1QB, F7, CALML4,
TRIM39, SYT12, STRA8, MSH2, ZNF516, IFIH1, MMS19
